# Nasal Septum Fgfr2 S252W GSE97828 1

Organism: Mus musculus
Source: Enrichr library RNAseq Automatic GEO Signatures Mouse
Set type: genes differentially expressed between conditions of a GEO RNA-seq study

Up-regulated or higher (250):
Adamtsl1, Adamtsl3, Afg2a, Ahr, AI607873, AIM1, AK010878, Ankle1, Anln, Ap3s1, Asah2, Asf1b, Aspm, Aspn, Atad2, Bgn, Bnc2, Bub1, Cald1, Calm2, Cat, Ccar1, Ccdc18, Ccdc34, Ccna2,
Ccnb1, Ccnb2, Cd4, Cdc25c, Cdc27, Cdca2, Cdh11, Cenpa, Cenpe, Cenpf, Cenpl, Cep192, Cep295, Chek1, Cip2a, Ckap2, Ckap2l, Ckap5, Cks2, Cntnap2, Col1a1, Col3a1, Col5a2, Col8a1, Cpap,
Cse1l, Ctnnd2, Ddias, Ddx60, Dek, Depdc1a, Diaph3, Dio2, Dipk2a, Dlgap5, Dmc1, Dnah9, E2f8, Ect2, Ednra, Efemp1, Eme1, Entpd1, Ercc6l, Eri2, Esco2, Etaa1, Etv5, Ezh2, Fam111a,
Fat3, Fbxo30, Fbxo5, Fignl1, Fndc3c1, Fut8, G2e3, Gas2l3, Gen1, Gm13237, Gm13341, Gm13543, Gm14419, Gm14434, Gm15789, Gm17131, Gm20716, GM20721, Gm28661, Gm37240, Gm42718, Gm42927, Gm45062, Gm5931, Gng5,
Gria3, Gtf2a2, Gvin1, H2ac23, H2az1, H3c14, H3c15, Hapstr1, Haus3, Hdgfl3, Hmga2, Hmgb1, Hmgb2, Hmgn5, Hmmr, Irak1bp1, Isoc1, Kif11, Kif14, Kif15, Kif18a, Kif20b, Kif23, Kif4, Kirrel3,
Klhl32, Knl1, Knstrn, Kntc1, Kpna2, Kras, Lef1, Lrr1, Lrtm3, Mad2l1, Maob, Map3k6, Marcks, Matn3, Mboat1, Mcl1, Melk, Mis18bp1, Mki67, Mns1, Msh2, Mss51, mt-Atp8, mt-Co2, mt-Nd1,
mt-Nd2, mt-Nd4, mt-Nd4l, mt-Nd5, Mtrex, Mybl1, Nav2, Ncapg, Ncapg2, Ncaph, Ndc80, Ndufc1, Neil3, Neto2, Nid2, Nrxn1, Nuf2, Nusap1, Nxph1, Obox4-ps24, Ogn, Omd, Paip2, Parpbp, Pcp4,
Pcsk5, Pdcd5, Pgrmc1, Plagl1, Plk4, Plscr1l1, Pola1, Pola2, Pou3f3, Ppig, Ppp1ccb, Prc1, Psip1, Ptprd, Qser1, Racgap1, Rad18, Rap1a, Rbbp8, Rbms3, Rfc4, Rnaseh2b, Rock1, Rock2, Sarnp,
Sat1, Sdc2, Sema3a, Sema3c, Sema3e, Sema5a, Sema5b, Sgo1, Sgo2a, Sh3bgrl, Slbp, Slc72a1, Slf2, Slfn9, Smarca5, Smc2, Smc4, Smc6, Spag5, Spc25, Spry2, Ssb, Stil, Sub1, Suz12,
Sycp1, Tacc3, Ticrr, Tipin, Tmem47, Tnc, Top2a, Trim59, Trip13, Ttk, Ttc7b, Ube2c, Ube2d3, Unc13c, Blm, Wee1, Rad51, Ywhaq-ps3, Zfp1009, Zfp280d, Zfp808, Zfp934, Zfp97, Zpld1, Zwilch

Down-regulated or lower (250):
2510039O18Rik, Aagab, Abat, Abhd4, Acadvl, Ace, Acsf2, Adam11, Adcy9, Agpat1, Ahdc1, Apba1, Aprt, Ark2n, Arpc4, Asxl3, Atp13a1, B3gnt7, Bag2, Bcar1, Bcl9l, Bmp1, Bmyc, Bsdc1, C1qtnf6,
Ca14, Cadm4, Caskin2, Cblb, Ccnd3, Cd200, Cdc42ep4, Cep170b, Chad, Chadl, Chrdl1, Clk3, Coq2, Cox17, Cpm, Ctdsp2, Ctsf, Cyth1, Dbnl, Dbp, Dcakd, Dchs1, Dhrs3, Dlg5, Doc2g,
Dpysl5, Duxf5, Dynlt1b, Ebf4, Edc4, Edn3, Eif3g, Emid1, Emilin1, Ephb4, Erlin2, Ext2, Fam234b, Fbxl20, Fignl2, Flad1, Flnc, Fsaf1, Ftl1, Fzd2, G6pdx, Gask1a, Get3, Gm10123, Gm10175,
Gm10406, Gm13607, Gm13921, Gm15427, Gm15937, GM21958, Gm29216, GM42742, Gm44503, Gm45234, Gm5345, Gng7, Gorasp1, Gramd1b, Gsk3a, H2bc21, H6pd, Hipk2, HIST1H2AP, Hivep3, Hs1bp3, Hs3st3b1, Hspg2, Iffo2, Igfbp5,
Igsf9b, Inha, Irf2bp1, Irs1, Islr, Itm2c, Jmjd8, Kctd13, Kdm6b, Khk, Klf14, Klhdc10, Klhl25, Lancl1, Lbh, Lrp10, Ltbp3, Lyrm7, Maml1, Man2b2, Mecom, Mef2d, Megf8, Mgrn1, Mideas,
Midn, Mov10, Mreg, Mrps23, Msantd3, Mterf1b, Mthfr, Mtmr3, Mtmr9, Mtss2, Mxd4, Myl6b, Natd1, Ncor2, Ndst1, Nfatc1, Nfic, Nkiras2, Nol4l, Nynrin, Oaz1, Os9, Pdcd4, Pde9a, Pigo,
Pink1, Pip5k1c, Pkdcc, Plekhg1, Pmvk, Pnkd, Porcn, Ppp1r15a, Ppp1r3b, Pkd1, Prr12, Prrc2a, Prrc2b, Ptges3-ps, Rab11fip4, Rapgef1, Raver1, Rcc2, Rflna, Rgma, Rgmb, Rassf4, Rnpepl1, RP23-145I16.3, Rpl10,
Rpl10-ps3, Rpl14, Rpl18, Rpl18a, Rpl29, Rplp0, Rps3, Rps9, Rtkn, Rtn4rl1, Rxra, Sbk1, Scamp4, Scamp5, Sdc1, Sdc3, Sdc4, Sdf2, Sec16a, Selenon, Six5, Slc10a3, Slc22a23, Slc35b2, Slc35c1,
Slc45a4, Slc6a8, Slc9a1, Slitrk1, Smim7, Smoc1, Smoc2, Sox10, Sox12, Sox9, Spns2, Ssbp3, Sulf2, Synpo, Syvn1, Tafa5, Tecta, Tesk1, Tet3, Tgfb3, Tgm2, Timm17b, Timp3, Tmbim6, Tmem9,
Tmem98, Tmt1a, Tns2, Tpcn2, Traf4, Tsku, Tspan11, Tspan14, Ttll3, Txnip, Uba52rt, Ube2h, Ube3b, Unc13b, Vmac, Wdr83os, Wfikkn2, Wiz, Wwp2, Ypel3, Zc3h7b, Zdhhc8, Zfp574, Zfp608, Zfp784

Study: GSE97828
